Gene set: CPC014 HEPG2 6H-BRD-A80960055-10.0
Species: Homo sapiens
Database: Enrichr library LINCS L1000 Chem Pert
Set type: genes differentially expressed after treatment with a drug or compound
Resource: https://clue.io/

Up-regulated or higher (61):
- HUS1 (HUS1 checkpoint clamp component)
- DLGAP4 (DLG associated protein 4)
- IGF2R (insulin like growth factor 2 receptor)
- ZNHIT6 (zinc finger HIT-type containing 6)
- KCNA3 (potassium voltage-gated channel subfamily A member 3)
- OSBPL7 (oxysterol binding protein like 7)
- IDH3A (isocitrate dehydrogenase (NAD(+)) 3 catalytic subunit alpha)
- P2RY14 (purinergic receptor P2Y14)
- SLC25A46 (solute carrier family 25 member 46)
- ABR (ABR activator of RhoGEF and GTPase)
- CCND2 (cyclin D2)
- ORC1 (origin recognition complex subunit 1)
- DTNA (dystrobrevin alpha)
- ANK2 (ankyrin 2)
- TAF5L (TATA-box binding protein associated factor 5 like)
- KLK8 (kallikrein related peptidase 8)
- ITCH (itchy E3 ubiquitin protein ligase)
- IVD (isovaleryl-CoA dehydrogenase)
- ARSD (arylsulfatase D)
- OR10J1 (olfactory receptor family 10 subfamily J member 1)
- LAMA2 (laminin subunit alpha 2)
- KBTBD11 (kelch repeat and BTB domain containing 11)
- GUF1 (GTP binding elongation factor GUF1)
- MTCL1 (microtubule crosslinking factor 1)
- HNRNPA3 (heterogeneous nuclear ribonucleoprotein A3)
- NR3C1 (nuclear receptor subfamily 3 group C member 1)
- ATP6V0A1 (ATPase H+ transporting V0 subunit a1)
- ATXN1 (ataxin 1)
- ITGBL1 (integrin subunit beta like 1)
- ZNHIT3 (zinc finger HIT-type containing 3)
- INO80B (INO80 complex subunit B)
- RBCK1 (RANBP2-type and C3HC4-type zinc finger containing 1)
- IER3IP1 (immediate early response 3 interacting protein 1)
- TOX4 (TOX high mobility group box family member 4)
- TAF6 (TATA-box binding protein associated factor 6)
- PTPN21 (protein tyrosine phosphatase non-receptor type 21)
- ARHGAP19 (Rho GTPase activating protein 19)
- PRSS23 (serine protease 23)
- KCND3 (potassium voltage-gated channel subfamily D member 3)
- NPAS2 (neuronal PAS domain protein 2)
- TPI1 (triosephosphate isomerase 1)
- TFPI (tissue factor pathway inhibitor)
- FGA (fibrinogen alpha chain)
- MPP3 (MAGUK p55 scaffold protein 3)
- DTX2 (deltex E3 ubiquitin ligase 2)
- CMAS (cytidine monophosphate N-acetylneuraminic acid synthetase)
- CCDC30 (coiled-coil domain containing 30)
- P2RY2 (purinergic receptor P2Y2)
- HSPA1L (heat shock protein family A (Hsp70) member 1 like)
- LAMC3 (laminin subunit gamma 3)
- HAVCR1 (hepatitis A virus cellular receptor 1)
- PARD3 (par-3 family cell polarity regulator)
- NHLRC2 (NHL repeat containing 2)
- IL16 (interleukin 16)
- OPRM1 (opioid receptor mu 1)
- ARID4B (AT-rich interaction domain 4B)
- RFC5 (replication factor C subunit 5)
- TFCP2 (transcription factor CP2)
- TGM2 (transglutaminase 2)
- LOC100508797
- OGT (O-linked N-acetylglucosamine (GlcNAc) transferase)

Down-regulated or lower (77):
ABCF3, ABLIM1, ACVR1B, ADAR, ADGRB3, APC, APEH, APOC4, APOD, APPBP2, ARHGAP25, ARHGAP35, ASGR2, BRCA2, CACNB1, CALM1, CASP2, CCDC93, CDHR1, CDIP1, CENPC, CEP83, CIB2, CLUL1, CNTLN,
COIL, CORIN, CPNE1, CPS1, CREB1, CRY2, CXCL13, CXCR3, DAAM2, DBH, DCAF13, DDR2, DENR, DEPDC5, DNAJB5, DPY19L1, DR1, EFNB1, EGR1, EGR4, EIF3M, ERLIN1, ESR1, EVA1B, FBXL12,
GFI1B, GHITM, GNG11, GPATCH3, HADHB, HAT1, INTS15, NGRN, NPEPL1, PDLIM1, PMAIP1, PRB1, RAB27A, RHOV, RNH1, RSRP1, RTCB, SATB1, SINHCAF, SKIC8, TBXA2R, TCEA2, TFDP1, TMCO1, TRIM2,
VPS28, YJU2
